Organism: Homo sapiens
Source: Harmonizome dataset LINCS L1000 CMAP Signatures of Differentially Expressed Genes for Small Molecules
Set type: small molecule perturbation
Association: gene-small molecule associations by differential expression of gene following small molecule perturbation
Measurement: gene expression by L1000 assay

Increased expression (66):
1060P11.3 ABAT ADD3 AEBP1 AGT ALOX5AP ATP5MF ATP6AP2 BSPRY CCND2 CDH1 CDH11 CERK CHIC2 CKB CLGN CLIC5 COL10A1 COL3A1 COL5A2 COMP COX7A1 CPM CPVL CTSZ
DACH1 EIF4G3 ENPP1 F2R FGFR3 FHL1 GJA1 GPM6A GPM6B GPX3 GSTM3 GSTP1 H2BC12 H2BC5 HP IFITM1 IQGAP2 KDM4B LEF1 LPL LRRC17 NR2F1 NTS PBX1 PDGFRA
PDZK1 PNPLA4 SCNN1A SELL SERPINA1 SERPINF1 SORD SORT1 TCF4 TMEM158 TSPAN13 TSPAN7 TTC3 TTC39A UGDH VWA5A

Decreased expression (115):
MELK, RRAS2, ADM, CDKN1B, JCHAIN, HSPA6, IGLJ3, SAP30, GEM, EREG, CEBPB, CCNF, IGL, GUSBP11, PHLDA1, HSPH1, MYC, TXNL4B, IGKC, LDLR, TAF1D, VCPKMT, TRIB3, ZNF395, GRWD1,
RPP38, TCF7L2, TCERG1, ADGRG6, RGS2, KLF4, FOXJ3, NUP62, PLK1, TIPARP, DUSP6, IGKV1-5, TASOR2, NETO2, TXLNA, SYBU, DUSP5, RND3, HMGA2, IGHM, FBL, MAFF, DNAJB1, TRIB1, CHORDC1,
WEE1, CXCL8, IGLV2-23, NVL, MARCKS, CDC25B, IER3, IGHD, ISG20L2, IGLL3P, TIMM9, CX3CR1, IGKV4-1, RPL10, CCNA2, NRIP1, SLC20A1, SGK1, CHERP, POU2AF1, MCL1, SERPINB2, CSRP1, CASP7, SPRY2,
PLK2, PNN, IER2, SAMD4A, TFAP2C, FHL2, KEAP1, DNAJA1, HSPA8, AKR1B10, DKK1, RRM2, SDC1, FOSL1, PROM1, POLG2, ATF3, JMJD6, SLC5A3, MS4A1, NFIL3, HERPUD1, KRT81, UBE2C, NRG1,
PFKP, NET1, ZFP36L2, HBEGF, TKT, HOXB7, CCND1, FAM13A, GLS, CAV1, CDC25A, MCAM, EIF5, TXNRD1, HMGCS1

Gene list: BRD-A13122391_16-HYDROXYTRIPTOLIDE_HCT116_6.0_h_0.08_um
